Gene set: palbociclib_SW 1271
Species: Homo sapiens
Database: Harmonizome dataset Tahoe Therapeutics Tahoe 100M Perturbation Atlas
Description: palbociclib perturbation in SW 1271 cell line (Tahoe Therapeutics)
Set type: drug perturbation
Association: gene-drug perturbation associations by differential expression of gene following drug perturbation
Measurement: gene expression by RNA-seq

Increased expression (100):
- HIVEP2 (HIVEP zinc finger 2)
- SMAD3 (SMAD family member 3)
- FNDC3B (fibronectin type III domain containing 3B)
- HSPA8 (heat shock protein family A (Hsp70) member 8)
- SQSTM1 (sequestosome 1)
- MBNL2 (muscleblind like splicing regulator 2)
- SPTAN1 (spectrin alpha, non-erythrocytic 1)
- ANXA1 (annexin A1)
- SRRM2 (serine/arginine repetitive matrix 2)
- SLC2A3 (solute carrier family 2 member 3)
- DSCAM (DS cell adhesion molecule)
- PLEC (plectin)
- LOC112694756 (uncharaterized LOC112694756)
- SVIL (supervillin)
- MACF1 (microtubule actin crosslinking factor 1)
- HLA-B (major histocompatibility complex, class I, B)
- PRKCA (protein kinase C alpha)
- SHB (SH2 domain containing adaptor protein B)
- ZC3HAV1 (zinc finger CCCH-type containing, antiviral 1)
- ZNF638 (zinc finger protein 638)
- MYH9 (myosin heavy chain 9)
- CEP250 (centrosomal protein 250)
- CRIM1 (cysteine rich transmembrane BMP regulator 1)
- FOS (Fos proto-oncogene, AP-1 transcription factor subunit)
- CEMIP2 (cell migration inducing hyaluronidase 2)
- EEF1A1 (eukaryotic translation elongation factor 1 alpha 1)
- ABTB2 (ankyrin repeat and BTB domain containing 2)
- STEAP3 (STEAP3 metalloreductase)
- SON (SON DNA and RNA binding protein)
- TLE4 (TLE family member 4, transcriptional corepressor)
- RUNX1 (RUNX family transcription factor 1)
- ARHGEF12 (Rho guanine nucleotide exchange factor 12)
- HLA-A (major histocompatibility complex, class I, A)
- NUMA1 (nuclear mitotic apparatus protein 1)
- FNIP1 (folliculin interacting protein 1)
- ABL2 (ABL proto-oncogene 2, non-receptor tyrosine kinase)
- ANO6 (anoctamin 6)
- NFAT5 (nuclear factor of activated T cells 5)
- UBE2H (ubiquitin conjugating enzyme E2 H)
- C6orf62 (chromosome 6 open reading frame 62)
- N4BP2L2 (NEDD4 binding protein 2 like 2)
- FOSB (FosB proto-oncogene, AP-1 transcription factor subunit)
- ZSWIM6 (zinc finger SWIM-type containing 6)
- APLP2 (amyloid beta precursor like protein 2)
- GOLGA4 (golgin A4)
- ARL15 (ARF like GTPase 15)
- AHR (aryl hydrocarbon receptor)
- EZR (ezrin)
- IDS (iduronate 2-sulfatase)
- GLS2 (glutaminase 2)
- B2M (beta-2-microglobulin)
- TNIP1 (TNFAIP3 interacting protein 1)
- PPP1R15A (protein phosphatase 1 regulatory subunit 15A)
- KLHL29 (kelch like family member 29)
- BRD2 (bromodomain containing 2)
- RALY (RALY heterogeneous nuclear ribonucleoprotein)
- KMT2C (lysine methyltransferase 2C)
- SEC16A (SEC16 homolog A, endoplasmic reticulum export factor)
- RNF145 (ring finger protein 145)
- NOL3 (nucleolar protein 3)
- PPP6R3 (protein phosphatase 6 regulatory subunit 3)
- HNRNPA2B1 (heterogeneous nuclear ribonucleoprotein A2/B1)
- MPRIP (myosin phosphatase Rho interacting protein)
- CTTN (cortactin)
- CPNE1 (copine 1)
- ITPR3 (inositol 1,4,5-trisphosphate receptor type 3)
- NUFIP2 (nuclear FMR1 interacting protein 2)
- GOLGB1 (golgin B1)
- RALGAPA2 (Ral GTPase activating protein catalytic subunit alpha 2)
- AGAP1 (ArfGAP with GTPase domain, ankyrin repeat and PH domain 1)
- FMNL2 (formin like 2)
- CNOT12 (CCR4-NOT transcription complex subunit 12)
- EIF4G2 (eukaryotic translation initiation factor 4 gamma 2)
- SLCO4A1 (solute carrier organic anion transporter family member 4A1)
- NR4A3 (nuclear receptor subfamily 4 group A member 3)
- ZFAND5 (zinc finger AN1-type containing 5)
- WHRN (whirlin)
- SERPINE1 (serpin family E member 1)
- IFIT2 (interferon induced protein with tetratricopeptide repeats 2)
- WWTR1 (WW domain containing transcription regulator 1)
- PABPC1 (poly(A) binding protein cytoplasmic 1)
- SAMD4A (sterile alpha motif domain containing 4A)
- AFF1 (ALF transcription elongation factor 1)
- ARIH1 (ariadne RBR E3 ubiquitin protein ligase 1)
- YPEL5 (yippee like 5)
- WWOX (WW domain containing oxidoreductase)
- DCUN1D5 (defective in cullin neddylation 1 domain containing 5)
- JMJD1C (jumonji domain containing 1C)
- EIF1 (eukaryotic translation initiation factor 1)
- RB1CC1 (RB1 inducible coiled-coil 1)
- EXOC6B (exocyst complex component 6B)
- DIAPH1 (diaphanous related formin 1)
- POLR2A (RNA polymerase II subunit A)
- TRAM2 (translocation associated membrane protein 2)
- AVL9 (AVL9 cell migration associated)
- EPG5 (ectopic P-granules 5 autophagy tethering factor)
- TTC19 (tetratricopeptide repeat domain 19)
- UBR5 (ubiquitin protein ligase E3 component n-recognin 5)
- OPTN (optineurin)
- SEC14L1 (SEC14 like lipid binding 1)

Decreased expression (100):
- VIM (vimentin)
- HSPA5 (heat shock protein family A (Hsp70) member 5)
- PTMA (prothymosin alpha)
- TMSB10 (thymosin beta 10)
- HSP90B1 (heat shock protein 90 beta family member 1)
- GAPDH (glyceraldehyde-3-phosphate dehydrogenase)
- LDHA (lactate dehydrogenase A)
- HMGA2 (high mobility group AT-hook 2)
- TPM4 (tropomyosin 4)
- THSD4 (thrombospondin type 1 domain containing 4)
- SDC4 (syndecan 4)
- PITPNC1 (phosphatidylinositol transfer protein cytoplasmic 1)
- DNER (delta/notch like EGF repeat containing)
- ERC2 (ELKS/RAB6-interacting/CAST family member 2)
- RAI14 (retinoic acid induced 14)
- TM4SF1 (transmembrane 4 L six family member 1)
- MT2A (metallothionein 2A)
- PNRC1 (proline rich nuclear receptor coactivator 1)
- CANX (calnexin)
- CD44 (CD44 molecule (IN blood group))
- TMEM123 (transmembrane protein 123)
- NDRG1 (N-myc downstream regulated 1)
- MAPKAP1 (MAPK associated protein 1)
- SERPINE2 (serpin family E member 2)
- CALM1 (calmodulin 1)
- PPFIA1 (PPFI scaffold protein A1)
- FMN1 (formin 1)
- SEPTIN7 (septin 7)
- ERO1A (endoplasmic reticulum oxidoreductase 1 alpha)
- SLC25A37 (solute carrier family 25 member 37)
- KPNB1 (karyopherin subunit beta 1)
- BIRC6 (baculoviral IAP repeat containing 6)
- NEDD4 (NEDD4 E3 ubiquitin protein ligase)
- TMEM158 (transmembrane protein 158)
- TAF1D (TATA-box binding protein associated factor, RNA polymerase I subunit D)
- TOP2A (DNA topoisomerase II alpha)
- WSB1 (WD repeat and SOCS box containing 1)
- SMC4 (structural maintenance of chromosomes 4)
- CALM2 (calmodulin 2)
- FLNB (filamin B)
- PRELID2 (PRELI domain containing 2)
- IGF2 (insulin like growth factor 2)
- TPX2 (TPX2 microtubule nucleation factor)
- CAVIN1 (caveolae associated protein 1)
- ACER3 (alkaline ceramidase 3)
- ZMYND8 (zinc finger MYND-type containing 8)
- ITGB1 (integrin subunit beta 1)
- ARPC2 (actin related protein 2/3 complex subunit 2)
- GNAS (GNAS complex locus)
- RBM39 (RNA binding motif protein 39)
- HNRNPK (heterogeneous nuclear ribonucleoprotein K)
- DIAPH3 (diaphanous related formin 3)
- MARK3 (microtubule affinity regulating kinase 3)
- RAB1A (RAB1A, member RAS oncogene family)
- YBX1 (Y-box binding protein 1)
- SCD (stearoyl-CoA desaturase)
- ERBIN (erbb2 interacting protein)
- RPLP0 (ribosomal protein lateral stalk subunit P0)
- TGFBR2 (transforming growth factor beta receptor 2)
- ATG7 (autophagy related 7)
- RDX (radixin)
- RANBP17 (RAN binding protein 17)
- ENO1 (enolase 1)
- APBB2 (amyloid beta precursor protein binding family B member 2)
- TANC2 (tetratricopeptide repeat, ankyrin repeat and coiled-coil containing 2)
- MTHFD1L (methylenetetrahydrofolate dehydrogenase (NADP+ dependent) 1 like)
- OSMR (oncostatin M receptor)
- CENPF (centromere protein F)
- ANGPTL4 (angiopoietin like 4)
- RPL30 (ribosomal protein L30)
- ERRFI1 (ERBB receptor feedback inhibitor 1)
- ANLN (anillin, actin binding protein)
- RPLP1 (ribosomal protein lateral stalk subunit P1)
- SBF2 (SET binding factor 2)
- LRCH3 (leucine rich repeats and calponin homology domain containing 3)
- MKI67 (marker of proliferation Ki-67)
- SEMA3A (semaphorin 3A)
- ARHGAP5 (Rho GTPase activating protein 5)
- FBXO11 (F-box protein 11)
- NF1 (neurofibromin 1)
- ELL2 (elongation factor for RNA polymerase II 2)
- CDKAL1 (CDKAL1 threonylcarbamoyladenosine tRNA methylthiotransferase)
- WDR45B (WD repeat domain 45B)
- PPP2CA (protein phosphatase 2 catalytic subunit alpha)
- KCNMA1 (potassium calcium-activated channel subfamily M alpha 1)
- VCL (vinculin)
- AHNAK (AHNAK nucleoprotein)
- PYGL (glycogen phosphorylase L)
- PTK2 (protein tyrosine kinase 2)
- MEF2A (myocyte enhancer factor 2A)
- LGALS1 (galectin 1)
- KHDRBS1 (KH RNA binding domain containing, signal transduction associated 1)
- TPT1 (tumor protein, translationally-controlled 1)
- FBXL2 (F-box and leucine rich repeat protein 2)
- LAMB1 (laminin subunit beta 1)
- RRBP1 (ribosome binding protein 1)
- ARID4B (AT-rich interaction domain 4B)
- ECT2 (epithelial cell transforming 2)
- MARCKS (myristoylated alanine rich protein kinase C substrate)
- ITPRID2 (ITPR interacting domain containing 2)
